Gene list: BRD-K35960502_-666_MCF7_6.0_h_10.0_um
Species: Homo sapiens
Database: Harmonizome dataset LINCS L1000 CMAP Signatures of Differentially Expressed Genes for Small Molecules
Set type: small molecule perturbation
Association: gene-small molecule associations by differential expression of gene following small molecule perturbation
Measurement: gene expression by L1000 assay

Increased expression (115):
- DDIT4 (DNA damage inducible transcript 4)
- NFKBIA (NFKB inhibitor alpha)
- NFIL3 (nuclear factor, interleukin 3 regulated)
- CTH (cystathionine gamma-lyase)
- ASS1 (argininosuccinate synthase 1)
- HES1 (hes family bHLH transcription factor 1)
- WARS1 (tryptophanyl-tRNA synthetase 1)
- HECA (HECA ribonucleoprotein granule regulator)
- TIMP1 (TIMP metallopeptidase inhibitor 1)
- SOX9 (SRY-box transcription factor 9)
- TRIB3 (tribbles pseudokinase 3)
- VAT1 (vesicle amine transport 1)
- SNHG32 (small nucleolar RNA host gene 32)
- GARS1 (glycyl-tRNA synthetase 1)
- ADAMTS5 (ADAM metallopeptidase with thrombospondin type 1 motif 5)
- MYC (MYC proto-oncogene, bHLH transcription factor)
- LTF (lactotransferrin)
- RELB (RELB proto-oncogene, NF-kB subunit)
- ZFP36L2 (ZFP36 like 2 zinc finger CCCH-type)
- NPC1 (NPC intracellular cholesterol transporter 1)
- TGIF1 (TGFB induced factor homeobox 1)
- BIK (BCL2 interacting killer)
- FOSL1 (FOS like 1, AP-1 transcription factor subunit)
- GULP1 (GULP PTB domain containing engulfment adaptor 1)
- BRD4 (bromodomain containing 4)
- SIAH2 (siah E3 ubiquitin protein ligase 2)
- IL6 (interleukin 6)
- FOXO3 (forkhead box O3)
- AKAP8L (A-kinase anchoring protein 8 like)
- INSIG1 (insulin induced gene 1)
- TXNIP (thioredoxin interacting protein)
- CST3 (cystatin C)
- EGR3 (early growth response 3)
- FADS1 (fatty acid desaturase 1)
- PER1 (period circadian regulator 1)
- ARID5B (AT-rich interaction domain 5B)
- VEGFA (vascular endothelial growth factor A)
- JUND (JunD proto-oncogene, AP-1 transcription factor subunit)
- ATF4 (activating transcription factor 4)
- PNRC1 (proline rich nuclear receptor coactivator 1)
- TSC22D1 (TSC22 domain family member 1)
- PCK2 (phosphoenolpyruvate carboxykinase 2, mitochondrial)
- DUSP4 (dual specificity phosphatase 4)
- 1060P11.3
- DUSP5 (dual specificity phosphatase 5)
- PHGDH (phosphoglycerate dehydrogenase)
- MBNL2 (muscleblind like splicing regulator 2)
- FOSB (FosB proto-oncogene, AP-1 transcription factor subunit)
- CHAC1 (ChaC glutathione specific gamma-glutamylcyclotransferase 1)
- TIPARP (TCDD inducible poly(ADP-ribose) polymerase)
- ANXA3 (annexin A3)
- AMOTL2 (angiomotin like 2)
- CAV1 (caveolin 1)
- WIPI1 (WD repeat domain, phosphoinositide interacting 1)
- SLC7A11 (solute carrier family 7 member 11)
- SOX4 (SRY-box transcription factor 4)
- SLC1A4 (solute carrier family 1 member 4)
- TSC22D3 (TSC22 domain family member 3)
- G0S2 (G0/G1 switch 2)
- MSMO1 (methylsterol monooxygenase 1)
- LARP6 (La ribonucleoprotein 6, translational regulator)
- PLPP2 (phospholipid phosphatase 2)
- RND3 (Rho family GTPase 3)
- SLC38A1 (solute carrier family 38 member 1)
- SHMT2 (serine hydroxymethyltransferase 2)
- GSTM3 (glutathione S-transferase mu 3)
- MT1G (metallothionein 1G)
- PSAT1 (phosphoserine aminotransferase 1)
- DDIT3 (DNA damage inducible transcript 3)
- HBP1 (HMG-box transcription factor 1)
- ASNS (asparagine synthetase (glutamine-hydrolyzing))
- ADGRG1 (adhesion G protein-coupled receptor G1)
- NIBAN1 (niban apoptosis regulator 1)
- BCL6 (BCL6 transcription repressor)
- H1-0 (H1.0 linker histone)
- TRIB1 (tribbles pseudokinase 1)
- TRIM2 (tripartite motif containing 2)
- SPRED2 (sprouty related EVH1 domain containing 2)
- IFRD1 (interferon related developmental regulator 1)
- AZGP1 (alpha-2-glycoprotein 1, zinc-binding)
- SCD (stearoyl-CoA desaturase)
- TPBG (trophoblast glycoprotein)
- ARHGEF2 (Rho/Rac guanine nucleotide exchange factor 2)
- DUSP6 (dual specificity phosphatase 6)
- MT1F (metallothionein 1F)
- APOBEC3B (apolipoprotein B mRNA editing enzyme catalytic subunit 3B)
- EGR1 (early growth response 1)
- EPAS1 (endothelial PAS domain protein 1)
- HERPUD1 (homocysteine inducible ER protein with ubiquitin like domain 1)
- TNFAIP6 (TNF alpha induced protein 6)
- PLCB1 (phospholipase C beta 1)
- STC2 (stanniocalcin 2)
- CCNG2 (cyclin G2)
- TNFAIP3 (TNF alpha induced protein 3)
- ID2 (inhibitor of DNA binding 2)
- APOLD1 (apolipoprotein L domain containing 1)
- PHLDA1 (pleckstrin homology like domain family A member 1)
- KRT23 (keratin 23)
- SMAD3 (SMAD family member 3)
- MAFF (MAF bZIP transcription factor F)
- DUSP1 (dual specificity phosphatase 1)
- SLC38A2 (solute carrier family 38 member 2)
- KDM3A (lysine demethylase 3A)
- TES (testin LIM domain protein)
- AREG (amphiregulin)
- LDLR (low density lipoprotein receptor)
- CDKN1A (cyclin dependent kinase inhibitor 1A)
- HMOX1 (heme oxygenase 1)
- DEPTOR (DEP domain containing MTOR interacting protein)
- GDF15 (growth differentiation factor 15)
- IER3 (immediate early response 3)
- GADD45A (growth arrest and DNA damage inducible alpha)
- SDC4 (syndecan 4)
- KLF4 (KLF transcription factor 4)
- ATF3 (activating transcription factor 3)

Decreased expression (30):
AGPAT5 ASAH1 BCHE BEX4 CAST CDC25A CGA CNDP2 CPE DNAJA1 ENDOD1 FABP5 GRWD1 H2AZ2 HLA-DQB1 HPGD HSPA1A ISG15 MAOA MGAT2 POSTN SKP2 SLC1A1 SLPI SPON1
SRSF2 SRSF3 SRSF7 TRIM14 TSPAN13
